# LJP006 MCF7 3H-CGP-60474-1.11

Organism: Homo sapiens
Source: Enrichr library LINCS L1000 Chem Pert
Set type: genes differentially expressed after treatment with a drug or compound
Resource: https://clue.io/

Up-regulated or higher (76):
- RARRES2 (retinoic acid receptor responder 2)
- SDC2 (syndecan 2)
- GRB10 (growth factor receptor bound protein 10)
- CP (ceruloplasmin)
- IFI6 (interferon alpha inducible protein 6)
- THBS2 (thrombospondin 2)
- MSN (moesin)
- LOC100272216
- PSPH (phosphoserine phosphatase)
- KHDRBS3 (KH RNA binding domain containing, signal transduction associated 3)
- IGFBP7 (insulin like growth factor binding protein 7)
- WSB2 (WD repeat and SOCS box containing 2)
- ANXA1 (annexin A1)
- CFH (complement factor H)
- OAT (ornithine aminotransferase)
- MXRA7 (matrix remodeling associated 7)
- RUBCNL (rubicon like autophagy enhancer)
- COL1A2 (collagen type I alpha 2 chain)
- TRIB2 (tribbles pseudokinase 2)
- EIF5A (eukaryotic translation initiation factor 5A)
- GULP1 (GULP PTB domain containing engulfment adaptor 1)
- RBP1 (retinol binding protein 1)
- SERPINF1 (serpin family F member 1)
- HLA-DQA1 (major histocompatibility complex, class II, DQ alpha 1)
- CAV2 (caveolin 2)
- ZSCAN18 (zinc finger and SCAN domain containing 18)
- CLGN (calmegin)
- PRKCB (protein kinase C beta)
- LTB (lymphotoxin beta)
- TMEM47 (transmembrane protein 47)
- COMP (cartilage oligomeric matrix protein)
- VIM (vimentin)
- TOM1L1 (target of myb1 like 1 membrane trafficking protein)
- TNFAIP6 (TNF alpha induced protein 6)
- CCL20 (C-C motif chemokine ligand 20)
- TSPAN7 (tetraspanin 7)
- CD36 (CD36 molecule (CD36 blood group))
- IGFBP2 (insulin like growth factor binding protein 2)
- RPS4Y1 (ribosomal protein S4 Y-linked 1)
- ADGRF5 (adhesion G protein-coupled receptor F5)
- DPYSL2 (dihydropyrimidinase like 2)
- MAPK1 (mitogen-activated protein kinase 1)
- SPARC (secreted protein acidic and cysteine rich)
- RHOV (ras homolog family member V)
- SORD (sorbitol dehydrogenase)
- NUPR1 (nuclear protein 1, transcriptional regulator)
- NMU (neuromedin U)
- SAT1 (spermidine/spermine N1-acetyltransferase 1)
- KIF5C (kinesin family member 5C)
- S100A7 (S100 calcium binding protein A7)
- PLS3 (plastin 3)
- GPX1 (glutathione peroxidase 1)
- SERPINE2 (serpin family E member 2)
- NELL2 (neural EGFL like 2)
- CALD1 (caldesmon 1)
- PRDX3 (peroxiredoxin 3)
- STEAP1 (STEAP family member 1)
- DDX17 (DEAD-box helicase 17)
- SEC61G (SEC61 translocon subunit gamma)
- TMEM45A (transmembrane protein 45A)
- CDK14 (cyclin dependent kinase 14)
- MT1M (metallothionein 1M)
- IFITM1 (interferon induced transmembrane protein 1)
- EIF2S3 (eukaryotic translation initiation factor 2 subunit gamma)
- ALCAM (activated leukocyte cell adhesion molecule)
- SLC43A3 (solute carrier family 43 member 3)
- COL3A1 (collagen type III alpha 1 chain)
- NTS (neurotensin)
- MDFIC (MyoD family inhibitor domain containing)
- FOLR1 (folate receptor alpha)
- IFITM3 (interferon induced transmembrane protein 3)
- HSD17B4 (hydroxysteroid 17-beta dehydrogenase 4)
- LEF1 (lymphoid enhancer binding factor 1)
- HAL (histidine ammonia-lyase)
- PRAME (PRAME nuclear receptor transcriptional regulator)
- PRKAR2B (protein kinase cAMP-dependent type II regulatory subunit beta)

Down-regulated or lower (125):
SERTAD3, TBCC, HAS2, FZD7, SMAD7, DNAJB1, ZFP36, BTG2, MAFF, ADO, XIST, HOXA1, MCL1, TGFBR3, CRISP3, SGK1, MED17, EGR1, CDC25A, CEBPA, BAMBI, USP1, AURKA, BAG3, SIK1,
DST, EGR2, DBF4, DNTTIP2, TPBG, BAG5, CCNE2, DDX28, TSC22D2, RBM15, CDKN1B, DUSP4, SOCS5, HES1, LTF, NRIP1, PPFIBP2, PTGER4, CDK5R1, YTHDF1, DDX42, GNAS, PER2, MTF2, SCAF8,
SOX9, NFIL3, CHD1, CCNF, SUV39H1, ZFP36L2, NET1, RHOBTB3, TMEM243, IER5, TOB1, IER2, PRDM2, NFKBIA, DYRK2, CDCA4, GSPT2, EIF5, RRS1, PRR15L, ATP1B1, SMG8, IGF1R, TFAP2C, SLC30A1,
FBP1, TFAP2A, PTPRO, FLRT3, TACSTD2, AUTS2, CLP1, NXT1, CEACAM6, NXN, SMAD3, XBP1, TFF1, CA12, RHOB, GABPB1, TIMM9, SOX4, ZNF394, GEM, TLE4, KRT7, PLK2, TIPARP, NOL11,
DKK1, SERTAD2, FBXO5, MAT2A, JUNB, JMJD6, PBX1, NGDN, JADE2, SNAP25, SESN1, FASTKD5, ID1, DDIT4, CEBPB, DUSP1, IER3, ESR1, TSKU, ID3, PPM1D, MYC, HOXA5, GATA3, DUSP2
